Set: CRCGN016_MCF10A.WT.HP_24H:E22
Species: Homo sapiens
Database: Harmonizome dataset Carcinogenome Chemical Perturbation Carcinogenicity Signatures
Description: o,o-dimethyl s-[(4-oxo-1,2,3-benzotriazin-3(4h)-yl)methyl] dithiophosphate 101.85 um perturbation at 24 h in MCF10A.WT.HP (Carcinogenome)
Set type: small molecule perturbation
Association: gene-small molecule perturbation associations by differential expression of gene following small molecule perturbation
Measurement: gene expression by L1000 assay

Increased expression (99):
IDE, MAMLD1, CADM1, KCTD5, PRKX, IGHMBP2, TBPL1, LCE2B, KDM5A, FZD7, KRT6B, GLRX, HMGA2, EIF2B2, FERRY3, IGF2BP2, TOP6BL, DYRK4, MSRA, CTNNBIP1, KRT2, NT5DC3, BTAF1, DHRS7B, POLD4,
MED8, CA6, MTM1, MLLT11, BCCIP, LORICRIN, CD33, RPS6KB2, MORC4, NUP155, CDK2AP2, SLC28A3, H2AZ2, GNA15, ZIM2, CHUK, OR51E2, RGS2, ELF5, HAL, EGR1, SERPINB7, SCMH1, BACE2, NECAB2,
CREB3L2, FGF16, DGKI, TRPM6, LHX2, CARD9, MTMR12, ALOX12B, CALR, BMAL2, LIM2, NOX5, TG, KIT, C4BPB, WAPL, TLR6, SLC14A2, AURKC, KCTD14, KPLCE, CDSN, SPX, GRIK3, SLC16A10,
DSG1, PRSS53, FJX1, KDM5C, ANKH, PYROXD1, ARHGAP22, GOLGA3, PRPF40A, TFAP4, CCKAR, COQ8A, EPHB1, TMEM158, ERCC2, CYREN, TNFRSF6B, GPR12, EMX1, MARCHF5, MAOB, VAX2, ANGPTL3, SLC12A8

Decreased expression (52):
- HOXA5 (homeobox A5)
- BAG3 (BAG cochaperone 3)
- MSMO1 (methylsterol monooxygenase 1)
- MPC2 (mitochondrial pyruvate carrier 2)
- CD81 (CD81 molecule)
- ARID4B (AT-rich interaction domain 4B)
- BASP1 (brain abundant membrane attached signal protein 1)
- FASTKD5 (FASTK mitochondrial RNA regulator 5)
- PSMB8 (proteasome 20S subunit beta 8)
- ALDOC (aldolase, fructose-bisphosphate C)
- EIF5 (eukaryotic translation initiation factor 5)
- JMJD6 (jumonji domain containing 6, arginine demethylase and lysine hydroxylase)
- ZNF394 (zinc finger protein 394)
- TCEA2 (transcription elongation factor A2)
- ANKRD10 (ankyrin repeat domain 10)
- REEP5 (receptor accessory protein 5)
- RBM7 (RNA binding motif protein 7)
- PRR15L (proline rich 15 like)
- PRKCD (protein kinase C delta)
- MYLIP (myosin regulatory light chain interacting protein)
- STMN1 (stathmin 1)
- RNF11 (ring finger protein 11)
- DNAJB1 (DnaJ heat shock protein family (Hsp40) member B1)
- ATP13A2 (ATPase cation transporting 13A2)
- SMAD7 (SMAD family member 7)
- MRPS7 (mitochondrial ribosomal protein S7)
- CH25H (cholesterol 25-hydroxylase)
- SLC35A5 (solute carrier family 35 member A5)
- MVP (major vault protein)
- HMGCR (3-hydroxy-3-methylglutaryl-CoA reductase)
- TMEM47 (transmembrane protein 47)
- CIAPIN1 (cytokine induced apoptosis inhibitor 1)
- PRPSAP1 (phosphoribosyl pyrophosphate synthetase associated protein 1)
- ING1 (inhibitor of growth family member 1)
- RLF (RLF zinc finger)
- RNF139 (ring finger protein 139)
- CEACAM5 (CEA cell adhesion molecule 5)
- CTSZ (cathepsin Z)
- KLF10 (KLF transcription factor 10)
- TIMELESS (timeless circadian regulator)
- COA3 (cytochrome c oxidase assembly factor 3)
- RPS5 (ribosomal protein S5)
- MED17 (mediator complex subunit 17)
- EGLN2 (egl-9 family hypoxia inducible factor 2)
- PIK3C2B (phosphatidylinositol-4-phosphate 3-kinase catalytic subunit type 2 beta)
- TMEM14A (transmembrane protein 14A)
- DDIT4 (DNA damage inducible transcript 4)
- AGPS (alkylglycerone phosphate synthase)
- CCNE1 (cyclin E1)
- PNRC2 (proline rich nuclear receptor coactivator 2)
- NCAPD2 (non-SMC condensin I complex subunit D2)
- MSL2 (MSL complex subunit 2)
